Gene set: CFAP298
Species: Homo sapiens
Database: Harmonizome dataset CM4AI KOLF21J CRISPRi Gene Perturbation Atlas
Description: cilia and flagella associated protein 298 (NCBI Entrez Gene Database, 56683)
Set type: gene perturbation
Association: gene-gene perturbation associations by differential expression of gene A following perturbation of gene B
Measurement: gene expression by RNA-seq

Increased expression (189):
KCNA3, SRGN, SP7, RHCE, SHCBP1L, PLA1A, TMIE, TEKT2, FZD1, BDKRB2, LMOD3, GFAP, IMPG2, PTGFR, UCP1, PLA2G4D, TBXT, ASMT, CCDC178, DRC7, RSPO3, CPB2, TNS1-AS1, ZNF804A, FPR1,
TMEM45B, ZNF436, PI16, HRG, OR10A5, IL5RA, UPB1, SPDYE4, CD274, NR1H4, FGL2, GIP, TSGA13, SLC5A8, OSR2, TBATA, SPINK14, CRH, EDDM3A, C1orf146, BAAT, PAX8, TRIM77, LYNX1, MFAP4,
TNFSF10, LGALS2, RABL2B, FFAR4, PRDM12, SLC6A18, ATP6V1B1, SPATA31C1, ASB11, LTB4R2, AVPR1B, CCN3, CIROP, TEX13D, TUBB8B, MDFIC2, LOC124903372, LOC124906010, CIMAP1B, DEFB109B, LINC02268, FAM237A, TBC1D3I, LOC114841035, DTHD1,
FOXN4, P2RY6, ERAS, SLC35D3, C9, PTPRC, TFPT, TNFRSF19, OLAH, TMEM235, CXCL16, CLDN22, CLEC17A, PGRMC1, DLK1, ARL14EPL, ZNF705D, ZNF446, LOC128125816, FKBP1C, PCP2, HHATL, HHLA2, ARR3, C11orf97,
POF1B, RGSL1, SHOX2, NGB, SVIP, CFP, MAGEB17, AGR2, DBX2, ACKR2, WFDC6, MAB21L2, DRD2, OTP, SERPINB3, FAIM2, C1orf105, NKX6-1, OR14J1, DMRT1, LY96, EPHA10, UTS2B, ZC3H11D, CHRNA1,
NTF3, P2RX2, MS4A7, POU3F2, MT1A, CPLX3, POPDC2, TGM6, SLX1B, HEPN1, GREM1, PPP1R3G, CEACAM20, LPA, MS4A12, IRX5, FAM81B, BTBD16, IL23R, STAP1, SPACA3, IFNK, SLC34A2, CETP, APOL3,
AQP1, ABCA4, TMEM86A, ZBED6, NGDN, PRKCB, NINL, SRRD, SLC22A4, CCDC110, MSMP, SREK1IP1, GFRA3, ARFRP1, ZNF239, IL1R1, ETFDH, ZNF43, LY75, CLEC16A, SLC7A5, TMCC3, NKX1-2, FAF2, CHRNA3,
GEMIN2, TMEM102, EIF5AL1, AKAP12, ZNF592, ANP32B, MYG1, ACTC1, MRFAP1, DNAJC24, HSD17B10, QSOX1, ACTR6, PMEPA1

Decreased expression (95):
- RCSD1 (RCSD domain containing 1)
- ALX4 (ALX homeobox 4)
- CA4 (carbonic anhydrase 4)
- NGFR (nerve growth factor receptor)
- DEFB134 (defensin beta 134)
- NTRK1 (neurotrophic receptor tyrosine kinase 1)
- GABRG1 (gamma-aminobutyric acid type A receptor subunit gamma1)
- AGBL4 (AGBL carboxypeptidase 4)
- FNDC7 (fibronectin type III domain containing 7)
- SLC28A1 (solute carrier family 28 member 1)
- DNAJC3 (DnaJ heat shock protein family (Hsp40) member C3)
- ANKRD36 (ankyrin repeat domain 36)
- TEX53 (testis expressed 53)
- GREM2 (gremlin 2, DAN family BMP antagonist)
- PGM5 (phosphoglucomutase 5)
- KCNK15 (potassium two pore domain channel subfamily K member 15)
- ROBO2 (roundabout guidance receptor 2)
- LCN10 (lipocalin 10)
- YIF1B (Yip1 interacting factor homolog B, membrane trafficking protein)
- MMP21 (matrix metallopeptidase 21)
- FAM216B (family with sequence similarity 216 member B)
- DACH2 (dachshund family transcription factor 2)
- PRDM16 (PR/SET domain 16)
- RASL10A (RAS like family 10 member A)
- GRM5 (glutamate metabotropic receptor 5)
- ALK (ALK receptor tyrosine kinase)
- FNDC1 (fibronectin type III domain containing 1)
- MYF6 (myogenic factor 6)
- ALS2CL (ALS2 C-terminal like)
- LMNTD1 (lamin tail domain containing 1)
- PHF11 (PHD finger protein 11)
- H3C6 (H3 clustered histone 6)
- RAD54L (RAD54 like)
- ANKS4B (ankyrin repeat and sterile alpha motif domain containing 4B)
- DNAH2 (dynein axonemal heavy chain 2)
- NTMT2 (N-terminal Xaa-Pro-Lys N-methyltransferase 2)
- SLCO2B1 (solute carrier organic anion transporter family member 2B1)
- GC (GC vitamin D binding protein)
- ADAP2 (ArfGAP with dual PH domains 2)
- ESPNL (espin like)
- OR56A3 (olfactory receptor family 56 subfamily A member 3)
- ULK4 (unc-51 like kinase 4)
- LIF (LIF interleukin 6 family cytokine)
- MAMDC4 (MAM domain containing 4)
- CCDC17 (coiled-coil domain containing 17)
- GOLGA6L4 (golgin A6 family like 4)
- SLC22A25 (solute carrier family 22 member 25)
- EOMES (eomesodermin)
- SPEF1 (sperm flagellar and cilia associated 1)
- TTN (titin)
- HINT2 (histidine triad nucleotide binding protein 2)
- CASD1 (CAS1 domain sialic acid O acetyltransferase 1)
- CHIC2 (cysteine rich hydrophobic domain 2)
- ANXA6 (annexin A6)
- FIP1L1 (factor interacting with PAPOLA and CPSF1)
- XAB2 (XPA binding protein 2)
- CYP7B1 (cytochrome P450 family 7 subfamily B member 1)
- BAX (BCL2 associated X, apoptosis regulator)
- SACS (sacsin molecular chaperone)
- CEP250 (centrosomal protein 250)
- KLRG2 (killer cell lectin like receptor G2)
- KCNQ1 (potassium voltage-gated channel subfamily Q member 1)
- EPHA3 (EPH receptor A3)
- LZTS3 (leucine zipper tumor suppressor family member 3)
- CHAF1B (chromatin assembly factor 1 subunit B)
- ANKRD26 (ankyrin repeat domain 26)
- SIAH2 (siah E3 ubiquitin protein ligase 2)
- SPMIP8 (sperm microtubule inner protein 8)
- CNTD1 (cyclin N-terminal domain containing 1)
- RBL1 (RB transcriptional corepressor like 1)
- UBE2E3 (ubiquitin conjugating enzyme E2 E3)
- ANGPT1 (angiopoietin 1)
- TMPRSS11E (transmembrane serine protease 11E)
- RPL6 (ribosomal protein L6)
- CD81 (CD81 molecule)
- MAP3K6 (mitogen-activated protein kinase kinase kinase 6)
- EFHB (EF-hand domain family member B)
- MPZ (myelin protein zero)
- TRIM52 (tripartite motif containing 52)
- SPOCK1 (SPARC (osteonectin), cwcv and kazal like domains proteoglycan 1)
- VPS41 (VPS41 subunit of HOPS complex)
- PTCHD4 (patched domain containing 4)
- GALNS (galactosamine (N-acetyl)-6-sulfatase)
- CPD (carboxypeptidase D)
- SOD2 (superoxide dismutase 2)
- EIF3A (eukaryotic translation initiation factor 3 subunit A)
- SHOC2 (SHOC2 leucine rich repeat scaffold protein)
- HOOK3 (hook microtubule tethering protein 3)
- UGT3A2 (UDP glycosyltransferase family 3 member A2)
- SIRT4 (sirtuin 4)
- SYMPK (symplekin scaffold protein)
- FZR1 (fizzy and cell division cycle 20 related 1)
- GUSB (glucuronidase beta)
- RFX5 (regulatory factor X5)
- IRF3 (interferon regulatory factor 3)
